# idoxuridine-1480

Organism: Homo sapiens
Source: Harmonizome dataset CMAP Signatures of Differentially Expressed Genes for Small Molecules
Set type: small molecule perturbation
Association: gene-small molecule associations by differential expression of gene following small molecule perturbation
Measurement: gene expression by microarray

Increased expression (99):
AAGAB, AAMDC, ACP3, ADM, ALOX15, APC2, APOC1, APOM, ARHGAP33, ARHGDIB, ATP1B1, BEX4, C3, CEACAM5, CEMIP, CEP41, CES3, CFAP44, CLEC11A, COL4A5, CRTC1, CTDSPL, CXCR4, DDR1-DT, DHRS2,
DNAJA4, DOK1, DRC9, DSCAM, EDNRB, EFEMP2, ENTPD7, ERMAP, FAM120C, FBXW4P1, FCN2, FGFR1, FILIP1L, HBEGF, HEG1, HLCS, HR, IL2, IRS2, JAG1, KIAA0232, KIF5C, KITLG, LAMB3, LYPD1,
MAPKAPK2, MC2R, MIA3, MID1, MPDZ, MYL12A, NFAT5, NID1, NNT, NPY5R, NR4A2, NTF3, NUDT13, PARVA, PCDHB13, PDCD4, PDGFB, POFUT1, PPP4R3A, PRKAR1B, PSD4, PTPRS, QKI, RER1, RGS20,
RNF122, RNF208, RPS4Y1, RTEL1, SCAPER, SENP5, SERPINF1, SLC22A7, SLC4A4, SOS2, SOX13, SRSF5, ST3GAL5, STOML1, TEX14, TMEFF1, TRIM36, TSPAN1, TSPAN9, UBOX5, VAMP2, VWA5A, XDH, ZFTRAF1

Decreased expression (97):
ACAD10 ALKBH4 ANKRD36 ARFRP1 ARHGAP4 ARHGDIG ARRB1 ATAD5 CAPN15 CBX7 CCDC25 CCDC69 CDC25A CDKAL1 CFD CHKB CHPF CNPY3 CPTP CSF1R CTDP1 CYP17A1 DDX54 DEF6 ERN1
FAAP24 FAM86C1P FBXW7 FOCAD FOXN2 FRS2 GIT1 GNG7 GUCY1B2 HP1BP3 INPP5J ITPKB KLHL25 L2HGDH LNPEP MBTPS2 METTL16 METTL2B MVP OAS3 OLFML2A OTUD3 PCDHA9 PIGH PIK3R2
PLA2G3 PLCB3 PLXNA3 PPIP5K1 PRELID3A PRR14L PRR4 PRRG2 PTPRU RAB3IL1 RAD54L2 RASSF1 RIN2 RNASEL RNF121 RNPEPL1 RPAP2 RPUSD2 SCML2 SERPINA5 SLC22A14 SLC7A9 SMARCD3 SMPD2 SMPDL3B
SNX15 ST3GAL1 STARD3 TBX19 TDRD1 TESK2 TMEM183A TOP6BL TRIM25 USP19 USP36 USP5 VEGFC WDR62 YIPF3 ZBTB22 ZC3H3 ZNF254 ZNF350 ZNF423 ZNF442 ZNF668
